isometheptene
Homo sapiens, Harmonizome dataset LINCS L1000 CMAP Chemical Perturbation Consensus Signatures

Set type: small molecule perturbation
Association: gene-small molecule associations by differential expression of gene following small molecule perturbation
Measurement: gene expression by L1000 assay

Increased expression (4):
CDC42 CCNB1 GSTZ1 PAN2

Decreased expression (3):
MIA2, CA12, MRPS16
